CPC014 HA1E 6H-BRD-K63068307-10.0
Homo sapiens, Enrichr library LINCS L1000 Chem Pert

Set type: genes differentially expressed after treatment with a drug or compound
Resource: https://clue.io/

Up-regulated or higher (70):
FOXN3, MFNG, ACAP1, WASHC3, EIF5A, RAB11FIP2, ANXA2P2, ADRA2B, GUSB, PDE4DIP, INPP5D, PPFIBP1, IPO9, HBB, ARHGAP33, IL22RA1, HEATR1, PRR14, DENR, ATP2C1, NTRK2, GET3, NPHS1, CCDC30, CCR3,
PIGH, CAPN10, KAT7, CCDC6, BIRC2, ARHGAP32, KCND2, PLSCR2, EDEM1, APEH, CSTF1, ANK1, AP1S1, FAM182B, AAK1, C1QB, CAPN1, CTRL, NRXN3, BCLAF1, RELB, KATNA1, PRDM5, ITCH, TSKU,
ITIH4, PRY, TEAD3, SLC29A1, KDR, GABBR2, ASCL1, ANXA2P1, ISYNA1, MICALL1, GPER1, NOTCH2, JAG2, KIF18B, ADCY9, ERG28, ICAM2, MAGOHB, COQ8A, ATP6V0A1

Down-regulated or lower (68):
- EED (embryonic ectoderm development)
- FKBP4 (FKBP prolyl isomerase 4)
- SNHG20 (small nucleolar RNA host gene 20)
- FAIM (Fas apoptotic inhibitory molecule)
- FOXG1 (forkhead box G1)
- NUDT21 (nudix hydrolase 21)
- SEC61A2 (SEC61 translocon subunit alpha 2)
- CMPK1 (cytidine/uridine monophosphate kinase 1)
- CDC42 (cell division cycle 42)
- ARHGAP22 (Rho GTPase activating protein 22)
- LAMB4 (laminin subunit beta 4)
- MELK (maternal embryonic leucine zipper kinase)
- ITGBL1 (integrin subunit beta like 1)
- RNH1 (ribonuclease/angiogenin inhibitor 1)
- CPNE3 (copine 3)
- IMPG1 (interphotoreceptor matrix proteoglycan 1)
- FXYD5 (FXYD domain containing ion transport regulator 5)
- BABAM2 (BRISC and BRCA1 A complex member 2)
- ADH5 (alcohol dehydrogenase 5 (class III), chi polypeptide)
- EHD1 (EH domain containing 1)
- ATP8B3 (ATPase phospholipid transporting 8B3)
- RNMT (RNA guanine-7 methyltransferase)
- BATF (basic leucine zipper ATF-like transcription factor)
- CETN3 (centrin 3)
- HADHA (hydroxyacyl-CoA dehydrogenase trifunctional multienzyme complex subunit alpha)
- HLA-DRA (major histocompatibility complex, class II, DR alpha)
- AOX1 (aldehyde oxidase 1)
- C19orf53 (chromosome 19 open reading frame 53)
- RREB1 (ras responsive element binding protein 1)
- CALM1 (calmodulin 1)
- DRD1 (dopamine receptor D1)
- BSPRY (B-box and SPRY domain containing)
- CORO1A (coronin 1A)
- CACNB1 (calcium voltage-gated channel auxiliary subunit beta 1)
- RIGI (RNA sensor RIG-I)
- IARS2 (isoleucyl-tRNA synthetase 2, mitochondrial)
- HSPH1 (heat shock protein family H (Hsp110) member 1)
- PLXND1 (plexin D1)
- CBX8 (chromobox 8)
- H4C4 (H4 clustered histone 4)
- C6orf62 (chromosome 6 open reading frame 62)
- NREP (neuronal regeneration related protein)
- DPP6 (dipeptidyl peptidase like 6)
- ARID5B (AT-rich interaction domain 5B)
- CD28 (CD28 molecule)
- HGF (hepatocyte growth factor)
- EML3 (EMAP like 3)
- LPGAT1 (lysophosphatidylglycerol acyltransferase 1)
- ST6GALNAC2 (ST6 N-acetylgalactosaminide alpha-2,6-sialyltransferase 2)
- ATP4A (ATPase H+/K+ transporting subunit alpha)
- CTRB2 (chymotrypsinogen B2)
- FEN1 (flap structure-specific endonuclease 1)
- CD84 (CD84 molecule)
- DNAL4 (dynein axonemal light chain 4)
- EDNRB (endothelin receptor type B)
- GPATCH8 (G-patch domain containing 8)
- GABRA4 (gamma-aminobutyric acid type A receptor subunit alpha4)
- GOLGB1 (golgin B1)
- RAI14 (retinoic acid induced 14)
- ABHD2 (abhydrolase domain containing 2, acylglycerol lipase)
- DLAT (dihydrolipoamide S-acetyltransferase)
- ATRX (ATRX chromatin remodeler)
- ALDH3B1 (aldehyde dehydrogenase 3 family member B1)
- BPHL (biphenyl hydrolase like)
- ATP2A3 (ATPase sarcoplasmic/endoplasmic reticulum Ca2+ transporting 3)
- CENPC (centromere protein C)
- IGHM (immunoglobulin heavy constant mu)
- ZNF586 (zinc finger protein 586)
